Organism: Homo sapiens
Source: CM4AI KOLF21J CRISPRi Gene Perturbation Atlas, Harmonizome

Up-regulated genes (230):
ABCC3, ACKR5, ADAM8, ADAMTSL5, ADRB3, AGPAT3, ALAS2, ALCAM, ALG10B, ANGPTL6, ANKK1, AQP8, BEST1, BET1, BMP3, BTBD10, C12orf43, C1QL2, C3orf62, C5AR2, C8orf90, C9, CA5A, CAGE1, CASP4,
CASQ2, CCDC152, CCDC83, CCL5, CCN4, CCN5, CDC20B, CDRT15L2, CFAP46, CFAP65, CFB, CIMAP1B, CLCNKB, COL17A1, CPB2, CPLX3, CREG2, CRYBA1, CTNNB1, CX3CR1, CYP4F12, DEFB124, DHRSX, DNAJA2, DOK7,
DPPA3, DQX1, DRD1, DUOXA1, DUS3L, E2F4, EBF2, EGR2, ELAC2, ERCC6L, ERICH4, ETS2, EXOC3L4, F3, F7, FAM107A, FAM13C, FAM81B, FDXR, FIRRM, FITM1, FMO4, FOXL1, GABRB3, GAD2,
GALR2, GDPD3, GH1, GIPC3, GJB3, GLT1D1, GNG5B, GOLGA8R, GPHA2, GPR179, GRP, HECTD3, HES3, HNF1B, HTR1B, HTRA4, IRF2BP2, ITK, KCNA1, KCNB2, KCNE3, KCNE4, KDM4B, KIF21A, KRT17,
KRT3, KRT81, KRTAP7-1, LECT2, LGR6, LMX1B, LOC124906892, LRG1, LRRC15, LSM7, LY6G6C, LYVE1, LYZ, MPHOSPH8, MTNAP1, MYEOV, MYL4, MYO1A, MYOCOS, NACA2, NAP1L5, NDP, NFAM1, NR1H4, NR2F1,
NRSN1, NUTM2A, OR10G4, OR10K2, OR2B11, OR51I2, OR52A5, OR7C1, OTUD6A, PCDH8, PCDHA3, PCDHAC2, PCDHB11, PDE6C, PELI3, PGC, PHACTR2, PHF3, PMCH, PODNL1, PPP1CB, PPP1R3G, PRG2, PRH2, PRR35,
PRSS41, PSMD3, PTPN11, PWWP2A, QRFP, RAB7B, RASA1, RASL10A, RBM22, REL, RETNLB, RIPPLY2, RNF141, RORB, RTN3, RUFY2, RYK, SAPCD2, SCNN1B, SENP2, SGSH, SHOC1, SLC15A5, SLC22A25, SLC34A2,
SLC34A3, SLC38A1, SLC39A12, SLC5A9, SLCO1C1, SLFN11, SMIM9, SMLR1, SNIP1, SOCS7, SON, SOSTDC1, SPATA31C2, SPDYE9, SPIDR, SPNS3, SPSB4, SRSF12, STXBP5, TAS2R1, TAS2R13, TENT5D, TEX19, TEX46, THRSP,
THSD1, TLR6, TMDD1, TMEM121, TMEM150B, TMEM176B, TMPRSS3, TMPRSS7, TOPAZ1, TPPP3, TPSG1, TPTE, TRIM15, TRIM42, TSPYL6, TSSK4, TTLL8, UGT2B7, USF1, VCAN, VCF2, VTA1, WNT8B, YIPF7, ZACN,
ZNF133, ZNF135, ZNF217, ZNF703, ZNF792

Silenced gene: TRIM59
